Merip-Seq Heat Shock B-Cell GSE130892 1
Homo sapiens, Enrichr library RNAseq Automatic GEO Signatures Human

Study: GSE130892
Set type: genes differentially expressed between conditions of a GEO RNA-seq study

Up-regulated or higher (250):
A2ML1, ABCC1, ABHD3, ACAD10, ACTR3C, ADAM17, ADAM20P1, ADCY10, ADCY10P1, ADCY7, AHCYL2, AHSA1, AL031664.1, ANKAR, ANKIB1, AP5M1, ARAP1, ARG2, ARPC1A, ATP2B4, ATP2C1, ATP6V0A1, AZI2, BANP, BCAP31,
BCO2, BRF1, BST2, BTBD6, C16orf46, C21orf140, CACYBP, CAMK4, CBR1, CCDC102A, CCDC13, CCDC30, CCDC81, CCNP, CCT4, CHD3, CHORDC1, CLASP1, CLGN, CMTM1, COL7A1, COPA, CRYZ, CTNND1, CWF19L2,
CYP39A1, DCAF4L1, DENND2A, DFFA, DHX29, DLG2, DMPK, DNAJA1, DNAJA4, DNAJB13, DNAJB2, DNAJB6, DNAJC7, DNASE1, DPYSL2, DRP2, DYNC1LI2, ELP4, ERGIC1, FAM120C, FAM149A, FAM227A, FGD1, FGD3, FKBP4,
FMNL3, FNDC1, GCNA, GDI1, GLIS2, GMEB2, GPC5, GRK5, GSE1, GUCA1B, GYS1, H2BC12L, HERC4, HIBCH, HIKESHI, HSP90AA1, HSP90AA2P, HSP90AA4P, HSP90AA5P, HSP90AA6P, HSP90AB1, HSP90AB3P, HSPA4, HSPA4L, HSPB1,
HSPD1, HSPD1P1, HSPD1P2, HSPD1P5, HSPD1P6, HSPE1, HSPE1P3, HSPH1, IFITM5, IFT56, IL17RA, IL7R, IQUB, JAK3, KIAA1549, KLF8, KREMEN2, LAMA5, LINGO3, LONP2, LRRC61, LVRN, MAP2K6, MAP7D2, MBOAT7,
MBP, MC1R, MCU, MOB2, MORF4L2, MROH6, MRPL18, MRPS6, MTCH1, MUM1, MXD4, NAALAD2, NCAPH2, NFATC2, NIPAL3, NONOP2, NPC1L1, NUDC, NUDT9, NXN, OXTR, P4HA1, P4HA2, PAPOLA, PARVG,
PAX6, PBXIP1, PCBD1, PDE4DIP, PDLIM5, PGS1, PHF6, PHF8, PHOSPHO1, PKNOX1, PLOD1, PLOD3, PLVAP, PMS2P9, PNLDC1, PPARD, PPID, PPM1H, PPP2CB, PRKACB, PSMD10, PTCH2, PTGES3, PURB, QRICH2,
RANBP3, RANGAP1, RARRES2, RB1, RNF10, RP11-144L1.8, RP11-153M3.1, RP11-411B6.6, RP11-697E2.7, RP11-727A23.1, RP11-864I4.1, RSPH3, RTN3, RUVBL2, SCAI, SCN3A, SEC31B, SELENOW, SEMA4D, SERINC1, SGSM1, SIRT6, SKOR1, SLC15A2, SLC25A42,
SMARCA2, SNRNP48, SNX3, SORBS1, SOS1, SOX8, SPAG5, SPN, SPOPL, SPR, ST13, STAT2, STIM1, STIP1, SUGT1, TBC1D3L, TBX19, TDRD6, TEPSIN, TEX14, THBS4, TMEM260, TMIGD3, TNFRSF4, TPD52L2,
TPM1, TPP1, TSKS, TSPAN13, TSPYL4, TYW3, UBE2B, UBE2F, UBE2H, UBR1, UBR2, UBXN2B, USP30, USP45, WHRN, WI2-1896O14.1, XPNPEP3, YJEFN3, YTHDC1, ZBED6, ZC3H11A, ZFHX2, ZFYVE9, ZNF106, ZRSR2P1

Down-regulated or lower (250):
ELAC2, IGHD, QPCTL, GOLIM4, MRPS26, CD180, PUS7, SHLD2, TAF9, ADSS2, ATP7B, RRP12, NAE1, IDI1, VWCE, ASB13, MOSPD2, NSMCE4A, CMPK1, TMTC4, SAMD7, MANF, XPNPEP1, JMJD4, ALDH1B1,
PDCD2L, MSTO1, RP11-108O10.8, ANGEL1, INPP5B, MGME1, GCSH, STAT1, PNP, MCCC2, TXNDC5, HEATR3, KIFBP, PAQR7, LIG3, HYAL2, IRAG2, PTGES2, MAGED1, PIK3R3, ATIC, ACAT2, IGKV3-11, DAP3, CIRBP,
LYPLA1, TDP1, WDR12, MSTO2P, LPCAT3, NXT1, PLD2, GCSHP5, ATP11C, SH2D5, PEX3, TSEN2, GASK1B, CORO7, SLC25A13, SLC25A35, DNAJC25-GNG10, CHST14, TMEM150A, FBXL22, PIGN, ZBTB47, CH507-9B2.4, RELL2, DARS2,
CLCC1, SLC19A2, ZBTB42, IFT74, DMAC2L, B4GALT2, BMS1P15, SLFN13, G6PC3, KCTD12, FH, PSEN2, LPAR5, LY75-CD302, HGSNAT, PTPRA, TCTN1, UCHL3, SRMS, ACAT1, TLCD1, HENMT1, GOLGA8A, PAX5, AMIGO2,
SEMA4A, RP11-307P22.1, NOLC1, THAP12, STK10, PEX10, POLR3E, SLC33A2, ABCB10, GEMIN5, IFI35, ESRP2, SLC25A19, PRAMENP, FAM86B3P, PLEK, SLC25A15, PCCB, RBM12, PWP1, RCN2, LONRF1, PPP1R13B, DCAF16, PPP4R4,
FAM86JP, MAGEE1, SNX4, ORAI3, MZB1, DRC9, GOLGA8B, PIGW, DDX60, LY75, LIPT2, LINC03040, MAP3K8, ASH2L, MKS1, TRIM27, PRICKLE1, TMEFF1, SQLE, GLB1, NIT2, NMRAL1, GNL3, AKAP1, PDIA5,
SLC4A11, GNA12, FERMT3, APEH, IL17D, DDN, EXT2, FPGS, ZGRF1, PFKFB2, PRPS2, HINT2, UTP20, RFX5, PYCR3, EHD4, CLIC1, MX1, ANXA7, PCYT2, ALOX5, UTP6, ZNF449, NFE2L3, NLN,
ACCS, CAMKK2, DDHD2, FGR, RASAL3, GPD1L, MAPKAPK3, AKT1, DESI1, DDX10, TUBGCP5, ULK4P1, SLC30A9, SRP9, POLR1B, PDP2, ELP6, ENDOD1, CPSF4, TM7SF2, METTL1, PCYOX1L, IBTK, HIGD1A, NIPSNAP2,
PBDC1, IPO4, TMEM63C, EEA1, NSMAF, PPAT, HDHD5, INKA1, MPV17L2, HPDL, ADAM15, SLC35F2, LARP1B, IPO7, DNAJB5, STAG3L3, PLD6, EEF2KMT, WIPI1, WRN, FAM216A, IGF2BP3, CYP2U1, EPOP, SMKR1,
FADS1, TYSND1, FKTN, FKBP5, RPS6KL1, LRFN4, CCDC88A, PITRM1, UNC93B1, KIF13B, GFI1, BLVRA, SHMT1, TMCO6, SRSF2, GNPDA1, IMPDH1, ASB2, FARSB, VPS36, IVD, FNBP4, ASL, RBFA, JCHAIN
